Gene set: Ranitidine-1500 mg/kg in CMC-Rat-Heart-5d
Species: Rattus norvegicus
Database: Enrichr library DrugMatrix
Set type: genes differentially expressed in rat or human cells and tissues after a compound
Resource: https://ntp.niehs.nih.gov/drugmatrix/

Up-regulated or higher (283):
Abcc3, Abcf1, Acsl4, Acta2, Actn2, Adamts9, Adamtsl4, Adora3, Akr1a1, Alas1, Alpk3, Anxa1, Anxa2, Anxa5, Aoc3, Apoe, Apoo, Arf5, Arhgef7, Arl5a, Arrdc2, Asxl1, Atf3, Atp1b1, Atp5f1d,
Atp5mc2, Baat, Baiap2, Bgn, Bhlhe41, Bri3, Bsg, C18h18orf32, C1qb, C1qc, Calm2, Canx, Capn15, Casq2, Cavin3, Ccdc47, Ccdc80, Ccl2, Ccn2, Ccn3, Ccng1, Cd36, Cd63, Cdkn1a, Cebpd,
Cfl1, Clic4, Clic5, Clu, Cnn1, Coa5, Col4a5, Col6a1, Copb2, Cox18, Cox6a2, Cryab, Csrp1, Csrp3, Ctsd, Cycs, Cyp4b1, Dab2ip, Dapk1, Dcn, Degs1, Dek, Dennd5a, Depp1, Dkk3,
Dsp, Dstn, Dusp2, Dusp3, Ece1, Eif4ebp1, Eif5, Eln, Enc1, Entrep1, Etnk1, F3, Faap24, Fam107a, Fgf9, Fgl2, Fhl1, Fkbp1a, Fkbp5, Flna, Fth1, Furin, Gadd45a, Gda, Gfpt2,
Ghdc, Git1, Glod5, Gnb1, Gpc1, Gpihbp1, Gpx3, Gsta2, Herpud1, Hipk1, Hltf, Hmox1, Hnrnpa1, Hopx, Hrc, Hspa8, Hspb8, Htra1, Id1, Id3, Idh3g, Ifngr1, Igfbp5, Inhbe, Itgb1,
Itm2c, Ivns1abp, Jade1, Kat2b, Katnbl1, Kcna2, Klc1, Klf9, Pnp, Kmt2b, Lamb2, Laptm4b, Ldhal1, Lgals3, Lhfpl6, Lmcd1, LOC120101643, Loxl1, Lrp1, Ltbp4, Lyve1, Man1c1, Map3k12, Mat2b, Mfap5,
Mgp, Mmp2, Mmrn2, Mrfap1, Mrps5, Mybpc3, Myh11, Myh9, Ndrg4, Nedd4, Nedd8, Nipsnap1, Nisch, Npc2, Npm1, Nptxr, Nt5e, Obscn, P2rx5, P4ha2, P4hb, Pcolce, Pdk4, Pdp1, Pecam1,
Pecr, Per1, Pfkm, Pgm5, Phlda3, Pitpnb, Pklr, Plat, Plcg1, Pld2, Plod2, Pmp22, Pmpca, Pnpla2, Pola2, Postn, Ppfibp1, Ppp1cb, Ppp1cc, Ppp2r1b, Ppp4r3a, Prdx2, Psmd11, Ptgis, Ptgr1,
Plp1, Pts, Pttg1ip, Rab11b, Rack1, Ramp2, Rapgef5, Rd3l, Resf1, RGD1561181, Rheb, Rpl10, Rpl12, Rpl23, Rps15, Rps17, Rps19, Rps3a, Rps6, Rpsa, Rraga, Rrp7a, Rtl8a, Rtn1, S100a4,
S100a9, Scn1b, Scn7a, Selenop, Serping1, Serpini2, Sertad1, Sesn1, Sgcb, Shank3, Slain2, Slc25a3, Slc25a36, Slc2a4, Slc4a3, Slc7a6, Sln, Sparc, Sparcl1, Sptbn1, Srsf11, Srsf5, Stat3, Stk10, Stradb,
Stt3b, Sulf2, Sult1a1, Sytl2, Tagln, Tceal9, Tgfb3, Tgm2, Tgoln2, Tle5, Tln1, Tmed2, Tmem212, Tnfrsf12a, Tnni3, Tns1, Tob2, Tpm2, Tpm4, Tsc22d1, Tuba1b, Txnip, Use1, Uso1, Usp2,
Vps25, Vwf, Wbp2, Wipf1, Wipf3, Xirp1, Zeb1, Zfp36l2

Down-regulated or lower (317):
Acaa2, Acadl, Acat1, Acot13, Acss2, Acta1, Adprhl1, Adsl, Afg3l2, Auh, Alas2, Aldh6a1, Alkbh3, Amfr, Ankmy2, Ankrd10, Ap1s2, Apln, Araf, Arl6ip5, Asic3, Atp5f1a, Atp5f1c, Atp5mc1, Atp5po,
Atp6v0b, Babam2, Bckdhb, Bckdk, Bmal1, Btbd1, Btf3, Btg2, Bzw2, C1qa, C20h6orf136, Ca14, Casq1, Cavin1, Ccdc141, Ccnd2, Cd74, Cdc42, Cdc5l, Cep85, Cfap20, Chchd3, Chpt1, Chst10, Churc1,
Cidea, Cisd1, Ckm, Clpx, Clybl, Cmbl, Col4a1, Cops6, Coq10a, Coq3, Coq7, Cox10, Cox5a, Cox7a2l, Cox7b, Cox8b, Cpd, Cpt1b, Crat, Cs, Csde1, Ctdsp1, Ctnnal1, Cxxc5, Ddit4l,
Decr1, Dhrs11, Dhrs7c, Dmac1, Dnaaf9, Dnajc15, Dnpep, Doc2g, Dynll1, Echdc2, Echs1, Eef1b2, Eef2, Efnb3, Egln1, Ehd4, Emc2, Ephx2, Esd, Etfb, Fads3, Fahd2a, Fam89b, Fhl2, Fitm1,
Fos, G0s2, Gabarap, Gfm1, Gipc2, Gja1, Guk1, Hacd2, Hadh, Hbs1l, Hcfc1r1, Hdgfl2, Hhatl, Hibadh, Hk1, Hmga2, Hmgn3, Hsbp1, Hspb6, Hspe1, Htra3, Ibsp, Immt, Inpp5a, Irx4,
Itga7, Ivd, Kcnj8, Kgd4, Kmt5a, Lamtor2, Lamtor4, Larp4b, Ldb3, Ldha, Ldhb, Ldhd, Lmod2, LOC685548, LOC690109, Lrpprc, Lsm5, Ltap1, Luc7l2, Lypla2, Macrod1, Maf1, Mavs, Mcee, Mcrip2,
Mdh1, Mdh2, Mef2a, Mfn2, Micos10, Miga2, Mknk1, Morc3, Mpc1, Mpp1, Mrpl11, Mrpl15, Mrpl16, Mrpl21, Mrpl27, Mrpl28, Mrpl30, Mrpl4, Mrpl41, Mrpl42, Mrpl45, Mrpl9, Mrps18a, Mrps30, Mrps33,
Mrps35, Mrps7, Mrps9, Mtx2, Myadm, Myl3, Napa, Ndufa3, Ndufa5, Ndufb10, Ndufb11, Ndufb5, Ndufb7, Ndufs2, Ndufv2, Nlgn2, Nme2, Nptn, Nr0b2, Nrep, Ntmt1, Pabir1, Pacc1, Pacsin2, Park7,
Pccb, Pde4dip, Pdlim3, Pfdn5, Pgap6, Pgk1, Pgm2, Phb2, Pkdcc, Pkig, Plbd1, Pln, Plpp3, Pnrc1, Popdc1, Popdc2, Ppargc1a, Ppm1a, Ppp1r14c, Ppp2ca, Prp2, Prph, Psmb7, Psmc2, Psme1,
Ptgr2, Ptp4a3, Ptpn11, Pxmp2, Pyroxd2, Qki, Rab3a, Raly, Rbbp7, Rbis, Rbm18, Rbpms2, Rcan2, Rere, Retsat, RGD1564906, RGD1565157, Rgs5, Rhoa, Rhot1, Rin2, Rnf7, Rnpep, Rpl6, Rps20,
Rps8, Rrad, S100a1, S100a16, Sar1b, Sdf4, Sdhb, Sdhd, Sert1, Slc25a4, Slc30a9, Slc35f5, Slc38a2, Slc4a1ap, Smad5, Smap2, Snrnp27, Snw1, Sod1, Sod2, Son, Sorbs1, Sorbs2, Spink8, St3gal6,
Stard7, Sugp2, Swi5, Sypl1, Tacr1, Tcea3, Tcf4, Tfam, Thap3, Tigar, Timm10, Timm17a, Timm21, Tmem11, Tmem126a, Tmem147, Tmem256, Tmem38a, Tmem65, Tnni3k, Tpt1, Trap1, Trappc13, Trex1, Tsc22d4,
Tsen34, Ttc19, Txlnb, Ube2j2, Ubl3, Ugp2, Uqcc2, Uqcrc2, Uqcrh, Urod, Vdac2, Vdac3, Vegfa, Wdr83os, Wsb2, Zfand6, Zfp330
